# GLS

Organism: Homo sapiens
Source: Harmonizome dataset LINCS L1000 CMAP CRISPR Knockout Consensus Signatures
Set type: gene perturbation
Association: gene-gene associations by differential expression of gene A following perturbation of gene B
Measurement: gene expression by L1000 assay

glutaminase. This gene encodes the K-type mitochondrial glutaminase. The encoded protein is an phosphate-activated amidohydrolase that catalyzes the hydrolysis of glutamine to glutamate and ammonia. This protein is primarily expressed in the brain and kidney plays an essential role in generating energy for metabolism, synthesizing the brain neurotransmitter glutamate and maintaining acid-base balance in the kidney. Alternate splicing results in multiple transcript variants. [provided by RefSeq, Jan 2012] (NCBI Entrez Gene Database, 2744)

Increased expression (249):
HPGD, ITM2C, PON2, CYCS, RGS1, CLCA1, TNNT1, MB, LGALS1, SPINK4, FABP7, AKR7A2, SRGN, CEACAM7, SIRT3, S100A8, MYBPC1, QPCT, LGALS3, AQP3, GFAP, CA2, MXRA7, LCN2, SPP1,
KRT20, VAMP8, CXCL8, GPM6A, COQ8A, FEZ1, CCNB2, PROM1, AGT, ZG16, PADI2, IDH2, MAMLD1, PLGRKT, EVI2A, DLK1, MAP7, SLC26A3, TPSAB1, GNE, GPA33, CEACAM5, MUC2, ARPP19, CCNF,
CHMP4A, FRZB, HEPH, APOBEC3B, MLF1, NNMT, LGALS4, SRD5A1, HMGCS2, LEFTY1, UGT2B17, PPP1R3C, TOX, DNASE1L3, AKR1B10, RAB13, RASGRP3, FAM107A, CHI3L1, COL5A2, CHEK2, BCAS1, EIF4E2, MT1F, TTYH1,
CHKB, SATB2, EPHB2, CD44, TGFBI, S100A7, GALNT1, COG2, LRP4, TMEM158, S100A10, ELN, NCAN, ISYNA1, CASP2, NFATC4, ACTA1, CD9, NPTX2, NLRP2, KIF20A, DACH1, INAVA, SLC67A1, MS4A12,
CD74, LYPLA1, CCDC92, DUSP22, S100A9, CTNND1, CLDN8, MT3, GOLM1, CXCL5, PHYH, MYL1, HIGD1A, MEF2C, JCHAIN, SLC1A1, CSRP1, BABAM2, PTPRD, TNNI2, AKAP7, PIMREG, PIP, ECM1, CHI3L2,
SOCS2, MAP2K6, UGT2B15, ISG20, CDH17, GGH, RAB11A, LYZ, HAT1, SDC1, SOX9, CNDP2, YPEL1, MPHOSPH6, TCEAL9, GGCT, IFI35, FAHD2A, EMID1, EPB41L4B, TYRP1, COX7A2, FGFR3, FAM171A1, APLP1,
APOLD1, LACTB2, NDRG2, ADAT1, NXT2, SH3YL1, TMEM14A, ABHD6, ARL3, FAR2, HERC5, RPP40, XYLT1, TOB1, GOT1, LMO2, TBC1D15, SLN, C2orf72, ZFAND6, NES, GPM6B, ADAM12, PAPSS2, HSD11B2,
EFCAB11, PKIG, HSD17B2, NOX1, CCND2, CKM, IFT27, LSM5, PCSK6, ACTN2, PSMB8, CIB1, PRODH, ITGAV, AKR7A3, PGAP2, SPINT2, GAD1, FHOD1, NAT2, ELF3, PLEKHA5, P3H4, IFITM2, GNAS,
PPA2, AK5, NDUFS7, QPRT, VPS41, HLA-DRA, HMGN4, TMEM165, FTO, FABP1, LAMP5, SLC25A14, SEPTIN10, ETHE1, H2AC6, GPRC5B, ANXA4, SQOR, CA12, DIPK1A, NTRK2, PDE6D, PIP4K2C, DOK5, PDE4A,
OASL, IER5, LOC283683, TMEM45A, SPA17, MPC1, STYXL1, CYP3A5, GPR137B, PTPRN2, C1orf115, IFT20, PPP2R3C, HOXA10, NSL1, CYC1, GOLT1B, PI3, ITGAE, ATF3, AUTS2, AREG, BLNK, MYL2

Decreased expression (249):
E2F2, ABCC5, RGS5, CITED2, SLC39A6, GPER1, TLR4, LGALS3BP, GCH1, LAPTM4B, OSMR, TSPYL5, GANAB, NBPF10, DNAJA3, SLC16A1, LTA4H, MCOLN1, NEAT1, STOM, ST6GALNAC2, AOX1, TGFBR2, CPM, TBC1D9,
DPYD, MAFB, PGC, NUP85, KCTD12, MYH10, CALD1, MAGEA3, MECOM, ATP1A1, CANX, CXCL9, SRSF10, TSPAN8, PPP4R3A, ISL1, ROBO1, PKD1P1, NVL, PPP1R13B, RBMS1, ALDH1A1, PALMD, TNS1, SLIT2,
CLEC2B, EML4, PRNP, CALCA, CD55, PIEZO2, C4BPA, MGP, KIF14, CST1, FGD6, APLP2, F5, GPC3, NNT, KHDRBS3, SPEN, HDGFL3, ALDH1A3, CEBPA, BEX1, KIDINS220, MFAP5, SOS1, STK26,
CFI, HS3ST3A1, IGFBP2, RERE, RET, KPNB1, PSAP, SLC43A3, NPIPA1, DEPP1, LTF, FABP4, FLRT3, NEFM, USP34, SFTPB, GDE1, CPVL, HIPK1, SRSF1, PTHLH, RAD23B, SLC6A15, FZD6, MAPK14,
FCN1, TNFAIP2, NOX4, TMEM230, PPT2, MET, ACTB, TFDP1, DRAM1, BCL6, SETD5, IFRD2, OSBPL10, XPO7, BCAT1, YME1L1, HUWE1, ITPR3, GBP2, SFTPD, HIPK3, DPP4, HP, ACLY, RC3H2,
SPART, LAMB1, ITGB1BP1, XK, STON1, FMO1, SERPINB4, CHST2, SEC14L1, PDAP1, IL6ST, ADAM10, RUNX1T1, NOAZFP, WFDC2, UBR5, PRPF19, GTF2H4, LAMC1, HELZ, SCUBE2, CLIP1, RPS26, SERPING1, MAGEA12,
GLUL, ADAM28, GULP1, PRSS12, FGL2, HHEX, SIGLEC1, LAMA4, SPTBN1, PICALM, UBE2H, CXCL11, SLC7A7, CHIT1, NR2F2, SELENOT, TXNIP, HSPD1, CALCB, CSNK1A1, LEF1, PCSK2, KDM5B, ZNF586, CDV3,
LGR5, LMAN1, FAM120A, DDR2, CSDE1, UBA6, SFTPA2, ELL2, MAOA, MME, NPL, GOLGA8A, CAPN7, ZNF266, HSPA5, ADAMTSL3, PITRM1, MEOX2, PDIA3, MPPED2, CUL1, ANOS1, TCERG1, MAGEA4, GASK1B,
SLC25A6, HOXB2, NELL1, GBP1, EXOC5, KMT2A, HOXB6, UCP2, ZNF516, FBN1, ADH1B, SERPINB7, YOD1, FRS2, CLDN1, FNBP4, RNF10, GALNT14, KANK2, IPO5, OGA, SYNE3, SELENOP, RAB31, IRS2,
NKX2-1, KAT6A, STIP1, FUBP1, VANGL1, TLN1, RGS4, CTSA, MID1IP1, ERBB3, STK38, CYP4B1, SVIL, ODC1, PTGIS, CILP, MAP3K2, SFRP4, TANK, ARID1A, TCAF1, COLEC12, SULF1, AQP1

Link: https://ncbi.nlm.nih.gov/gene/2744
